Gene set: BRD-A01645196_garcinol_HA1E_24_h_10_um
Species: Homo sapiens
Database: Harmonizome dataset LINCS L1000 CMAP Signatures of Differentially Expressed Genes for Small Molecules
Set type: small molecule perturbation
Association: gene-small molecule associations by differential expression of gene following small molecule perturbation
Measurement: gene expression by L1000 assay

Increased expression (13):
ISCU, HS2ST1, MAOA, CD200, HLA-DQA1, PIGB, GUCY1A1, PLAT, PRKAR2B, LYPLA1, ELP1, CYBRD1, DNAJB6

Decreased expression (42):
NRCAM, CCL2, TXNIP, CHI3L1, GOLGA8A, ZFP36L2, CADM1, IFI27, IFITM1, SERPINA1, APLP2, DDIT4, CELF2, BMP2, HMOX1, CLU, CRYAB, MMP2, NDRG1, IGFBP6, GPX3, TMEM176B, FABP7, SPAG4, DLK1,
GSTT1, PLTP, 1060P11.3, CST3, ALDH1A1, IL32, ENPP2, FMOD, ESR1, AK4, IL1R2, TNNC1, HILPDA, CA9, GPC3, BNIP3, FST
